Organism: Homo sapiens
Source: CM4AI KOLF21J CRISPRi Gene Perturbation Atlas, Harmonizome

Up-regulated genes (194):
TRIM14, GH2, RPL35, AUP1, APOB, FAM149B1, GPX5, SCRT1, OLFM4, ANKRD20A1, LRRC46, IFRD2, LITAFD, DDC, SERINC4, MOG, TOMM5, HBM, AVPR1A, MOV10L1, SF3B4, R3HCC1L, CISH, TBC1D21, MYBPC1,
MROH2A, WNT7B, CROCC2, PPP1R27, EFCAB10, CYP2J2, DRD2, ELMO2, TMEM271, TMC7, DNAH5, NUCLEOLIN, ATP5IF1, AWAT1, MNX1, SYNGR4, DEFB124, TEX55, BAG6, CARD18, ERMN, SIX6, ALDH5A1, ZNF683, STK25,
LHFPL7, MPDU1, FGL1, KCNS1, TACSTD2, PRR18, HES2, PPDPFL, PRKG2, PDPK1, GOLGA8R, STPG3, TYR, SCAMP4, ADAM17, GALR2, POPDC1, LUC7L2, XCR1, UMOD, PCDHGA10, SP6, C17orf113, ITGAL, ERVW-1,
TCP11X2, ADGRE1, MRPL28, KARS1, ZNF771, TGM6, FNDC1, KLK2, RHEX, LRIT3, GSC2, YIF1A, YBEY, LGR6, TBX1, FCRLB, ZNF679, CPB2, POU2AF2, SLC6A2, COQ10A, DNASE2B, CERKL, TWIST1, ST6GALNAC1,
HTR1D, GPR171, RAB5B, MED15, NDNF, PRG3, TMEM74B, CSNK2A2IP, BICD2, DDX56, COPS7B, GPR52, SHH, MAP3K7CL, CRYGA, CCDC198, CST7, LMOD2, SLC39A14, CTH, NLRP5, DLK1, PERM1, RNASE11, SUMO1,
MILR1, ACOT7, NDUFB8, TUBB8, SLC6A18, IQCF1, ATP5MG, MPZL2, CLEC14A, CEP250, GIMAP2, ZPBP2, DNASE1L3, PTGES2, CCN5, KLHL6, PADI4, CD6, CGB2, RORC, CCDC126, DAND5, PGR, FKBP1C, TRAM1L1,
BBLN, MOB1A, KRTAP5-11, TNFSF10, PSPN, MPZL1, TPGS1, UQCRQ, AMDHD1, TXNDC2, CD300E, TRIM29, CD19, DRC5, CARD16, C10orf71, OR7C1, UQCC4, PRL, SPDEF, SPI1, KCNJ11, SELENOW, ADRM1, PIK3R6,
C18orf63, FATE1, OTUD6A, HADH, UBL4A, ABCA8, TEX36, OXGR1, C6orf89, MRPL34, AMER3, RNF183, GAL3ST2, GABRR3, TAS2R10, PAQR3, BLOC1S5, MRC1, POU2AF1

Silenced gene: PLBD2
